Experiment: linc1483 experiment 123
Species: Mus musculus
Database: LncRNA2Target, expression changes after lncRNA knockdown or overexpression

Genes that go up (1):
Spats1
